Organism: Homo sapiens
Source: Harmonizome dataset Tahoe Therapeutics Tahoe 100M Perturbation Atlas
Set type: drug perturbation
Association: gene-drug perturbation associations by differential expression of gene following drug perturbation
Measurement: gene expression by RNA-seq

Increased expression (100):
TSC22D2 NTM FNDC3B DST RERE HDAC9 ANKRD33B SUPT5H ZNF292 COL5A2 TRIO SEMA3A ZEB2 HNRNPA2B1 ADAM9 ZNF608 RAPGEF2 KDM3A CDC73 UTRN SAMD4A RALGAPA1 NCKAP1 MEMO1 EEF1A1
HSP90AB1 WDR43 APP KIF1B PICALM KMT2C KDM6A DPYD EPB41L2 UBR4 GPCPD1 BTAF1 RLF CAMKMT DYRK1A SCN9A THBS1 MARCHF6 SPAG9 CTPS1 USP9X CORO1C GLS2 VAPA ELF2
HNRNPC IGF1R SPTAN1 STAG2 PPP4R1 SMG7 SRP54 DIDO1 USP3 MED13L NHSL1 ORC4 ZNF385D PDS5B ECT2 USP25 ADGRG6 ACSL3 PUM2 RABGAP1L FGFR1OP2 MATR3 BLTP1 SPTBN1 USP53
OGT FLNA NAMPT FAM171B TMEM64 NFIB KMT2E SEMA3C ARB2A POLR2B STRN3 AFF4 TSEN15 RBM33 FIP1L1 PPP6R3 MARCHF7 ZNF217 SMYD3 LRP12 MBOAT2 RICTOR AHNAK PTPN11 CELF2

Decreased expression (100):
VIM, TMSB10, GAPDH, PTMA, RPS16, RPS6, ERBB4, RPL35A, RPS8, CTNNA3, TPT1, MDK, COL11A1, ACTG1, IMMP2L, WSB1, GPC3, PCLO, PCDH9, RPL11, PHIP, GNAS, EIF1, NUCKS1, RPS19,
RPL23, CDH10, ENO1, RPS12, CTNNA2, NACA, RPL31, PGK1, B2M, ISG15, UACA, RPLP1, COL1A2, RPL37, RPL9, RPS3, HSP90AA1, RPL12, RPL19, RPS27A, RPLP0, FTL, RPLP2, RPS13, PPDPF,
MARCKS, HSPB1, RPS25, APOE, RPL5, CADM2, P4HA1, RPL34, NRG1, RPS21, TOP2A, RPL37A, BNIP3, IRF2BP2, SNX6, FST, CDH6, RPL26, S100A9, RPS24, MYL12B, PSMA7, RPL36A, SERF2, RPL30,
LRRC4C, HSP90B1, S100A10, ADGRV1, SRRM2, CNRIP1, HCN1, MT2A, PABPC1, WASF2, NAP1L1, RPS14, RPS5, RPL7, RPS27, RPL36, FBXO17, RPL7A, RPS28, RPL8, RPS17, BEX3, ANKRD12, RPS10, YWHAB

Gene list: Baicalin_NCI-H661
Baicalin perturbation in NCI-H661 cell line (Tahoe Therapeutics)
